# Genes Changed By 3.2 Mg/Kg PDE10A Inhibitor In Cortex Of HdhQ175 Mice GSE89505

Organism: Mus musculus
Source: Enrichr library HDSigDB Mouse 2021
Set type: gene signatures collected for Huntington's disease research
Resource: https://www.hdinhd.org/

Genes (135):
Tas1r2 Cfap161 Skor1 Gucy1a2 Mns1 Retnla Aldh3a1 Nme8 Pinlyp Kif18b Xkr4 Rgs1 Prss27 Ntng1 Dmbx1 Fcrlb Tpsb2 Hmgb4 Phox2a Lrrc14b Hao1 Mc2r Psmb11 Spdl1 Lactbl1
Otoa Tmprss11a Themis Cxcl9 Nox4 Ticam2 Slc28a1 Cftr Chst13 Zcchc13 Ildr1 Tekt3 Shbg Tmem217 Klkb1 Kctd16 Pla2g2d H2bc6 Tmigd1 Pole2 Glipr1l3 Hjv Il22ra1 Sln Otog
Fmo4 Dmrta2 Mboat4 Prr30 Trim63 Rnf183 Aoah Bhmt1b Sppl2c Barhl1 Ubqlnl Tcfl5 Gast Prg2 Mpig6b Ribc2 Osm Odad2 Fbxl7 Card14 Pabpn1l Lbhd2 Hoxd1 Galntl5 Nr0b1
Hsd17b14 Prlhr Shcbp1 Cma1 Qrfp Sgcg Trim69 Fam151a Spata45 Sack1g Nags Lnpep Slc3a1 Rab38 Fryl Mmp8 Stkld1 Tpte Trim31 Depp1 Gbx2 Klrk1 Gpx2 Hs3st6 Majin
Cimip2c Ifne H2ac23 Muc2 Fbxo40 Trac Isx Tmem171 Il1rn Muc4 Myl7 Ska1 Esr2 Abcb11 Adamdec1 Eda2r Orc1 Clec4e Creb3l3 Scand1 Fam187b Rmrp Kctd19 Slc6a16 B3gnt5
Vax1 Stx11 Timd4 Nkpd1 Ttll6 Hgd Slfn14 Bhlhe23 Tsga13 Glipr1

Study: GSE89505
